# AA-31-YE07_10uM

Organism: Homo sapiens
Source: Harmonizome dataset NIBR DRUG-seq U2OS MoA Box Gene Expression Profiles
Set type: drug perturbation
Association: gene-drug perturbation associations by differential expression of gene following drug perturbation
Measurement: gene expression by RNA-seq

Dose=10uM, Chrysin, Apoptosis Inducers;Breast Cancer-Resistant Protein (BCRP;Antiinflammatory Drugs;ABCG2) Inhibitors;Antioxidants targeting ABCG2, HSD17B10, HSD17B7, HSD17B2, HSD17B8, HSD17B6, HSD17B12, HSD17B11, HSD17B14, HSD17B13 (Novartis, 5281607)

Increased expression (51):
- RPS2 (ribosomal protein S2)
- FTH1 (ferritin heavy chain 1)
- SH3BGRL3 (SH3 domain binding glutamate rich protein like 3)
- MT1E (metallothionein 1E)
- SLC25A39 (solute carrier family 25 member 39)
- FTL (ferritin light chain)
- PPP1R14B (protein phosphatase 1 regulatory inhibitor subunit 14B)
- ATF4 (activating transcription factor 4)
- SELENOW (selenoprotein W)
- ID1 (inhibitor of DNA binding 1)
- TARDBP (TAR DNA binding protein)
- PYCR1 (pyrroline-5-carboxylate reductase 1)
- TMSB10 (thymosin beta 10)
- UQCRFS1 (ubiquinol-cytochrome c reductase, Rieske iron-sulfur polypeptide 1)
- RPL4 (ribosomal protein L4)
- ITM2C (integral membrane protein 2C)
- AIMP2 (aminoacyl tRNA synthetase complex interacting multifunctional protein 2)
- YBX3 (Y-box binding protein 3)
- DUS1L (dihydrouridine synthase 1 like)
- B4GALT2 (beta-1,4-galactosyltransferase 2)
- TMEM147 (transmembrane protein 147)
- FLII (FLII actin remodeling protein)
- HCFC1R1 (host cell factor C1 regulator 1)
- S100A10 (S100 calcium binding protein A10)
- RAB5IF (RAB5 interacting factor)
- FOXD1 (forkhead box D1)
- TUBB6 (tubulin beta 6 class V)
- TYMS (thymidylate synthetase)
- JSRP1 (junctional sarcoplasmic reticulum protein 1)
- EEF1B2 (eukaryotic translation elongation factor 1 beta 2)
- RPL9 (ribosomal protein L9)
- PPP3CA (protein phosphatase 3 catalytic subunit alpha)
- SERF2 (small EDRK-rich factor 2)
- HEBP2 (heme binding protein 2)
- VEGFB (vascular endothelial growth factor B)
- KLHL21 (kelch like family member 21)
- PYURF (PIGY upstream open reading frame)
- ST6GALNAC4 (ST6 N-acetylgalactosaminide alpha-2,6-sialyltransferase 4)
- RPA3 (replication protein A3)
- CDH2 (cadherin 2)
- TMBIM6 (transmembrane BAX inhibitor motif containing 6)
- CAV1 (caveolin 1)
- MAP2K3 (mitogen-activated protein kinase kinase 3)
- EXT1 (exostosin glycosyltransferase 1)
- CCDC85B (coiled-coil domain containing 85B)
- EEF1G (eukaryotic translation elongation factor 1 gamma)
- RACK1 (receptor for activated C kinase 1)
- FUBP1 (far upstream element binding protein 1)
- COX5A (cytochrome c oxidase subunit 5A)
- PPIB (peptidylprolyl isomerase B)
- CDC42EP1 (CDC42 effector protein 1)

Decreased expression (103):
- KRT17 (keratin 17)
- RPS3 (ribosomal protein S3)
- RPS28 (ribosomal protein S28)
- MYL6 (myosin light chain 6)
- C12orf57 (chromosome 12 open reading frame 57)
- DHRS2 (dehydrogenase/reductase 2)
- RPL18 (ribosomal protein L18)
- RPS5 (ribosomal protein S5)
- UBB (ubiquitin B)
- MAGED1 (MAGE family member D1)
- PHPT1 (phosphohistidine phosphatase 1)
- RRM2 (ribonucleotide reductase regulatory subunit M2)
- LGALS1 (galectin 1)
- RPS14 (ribosomal protein S14)
- COX8A (cytochrome c oxidase subunit 8A)
- LSM7 (LSM7 homolog, U6 small nuclear RNA and mRNA degradation associated)
- APOBEC3B (apolipoprotein B mRNA editing enzyme catalytic subunit 3B)
- LAMTOR4 (late endosomal/lysosomal adaptor, MAPK and MTOR activator 4)
- RPS16 (ribosomal protein S16)
- CST3 (cystatin C)
- CCT7 (chaperonin containing TCP1 subunit 7)
- MRPL14 (mitochondrial ribosomal protein L14)
- TPM1 (tropomyosin 1)
- RPS15 (ribosomal protein S15)
- NPC2 (NPC intracellular cholesterol transporter 2)
- MFAP2 (microfibril associated protein 2)
- DTYMK (deoxythymidylate kinase)
- ZNF90 (zinc finger protein 90)
- UBE2C (ubiquitin conjugating enzyme E2 C)
- PAFAH1B3 (platelet activating factor acetylhydrolase 1b catalytic subunit 3)
- RPL18A (ribosomal protein L18a)
- RPL8 (ribosomal protein L8)
- ATOX1 (antioxidant 1 copper chaperone)
- STMN1 (stathmin 1)
- GSN (gelsolin)
- RPS9 (ribosomal protein S9)
- AKR7A2 (aldo-keto reductase family 7 member A2)
- LAGE3 (L antigen family member 3)
- HNRNPD (heterogeneous nuclear ribonucleoprotein D)
- RPS17 (ribosomal protein S17)
- DNAJC8 (DnaJ heat shock protein family (Hsp40) member C8)
- TMSB4X (thymosin beta 4 X-linked)
- CXCL14 (C-X-C motif chemokine ligand 14)
- GSDMD (gasdermin D)
- ANAPC11 (anaphase promoting complex subunit 11)
- RPL37A (ribosomal protein L37a)
- MAGED2 (MAGE family member D2)
- PTRHD1 (peptidyl-tRNA hydrolase domain containing 1)
- GADD45B (growth arrest and DNA damage inducible beta)
- NAA38 (N-alpha-acetyltransferase 38, NatC auxiliary subunit)
- PPIE (peptidylprolyl isomerase E)
- PDZD2 (PDZ domain containing 2)
- ARF5 (ARF GTPase 5)
- ROMO1 (reactive oxygen species modulator 1)
- PMM1 (phosphomannomutase 1)
- A1BG (alpha-1-B glycoprotein)
- PDXK (pyridoxal kinase)
- AP2M1 (adaptor related protein complex 2 subunit mu 1)
- TPI1 (triosephosphate isomerase 1)
- RPS12 (ribosomal protein S12)
- SNRPA (small nuclear ribonucleoprotein polypeptide A)
- GPX1 (glutathione peroxidase 1)
- CENPM (centromere protein M)
- HSPB1 (heat shock protein family B (small) member 1)
- NDUFA11 (NADH:ubiquinone oxidoreductase subunit A11)
- KRT10 (keratin 10)
- MRPL30 (mitochondrial ribosomal protein L30)
- NEDD8 (NEDD8 ubiquitin like modifier)
- NNMT (nicotinamide N-methyltransferase)
- VPS28 (VPS28 subunit of ESCRT-I)
- RBP1 (retinol binding protein 1)
- SF3B5 (splicing factor 3b subunit 5)
- SNRPB (small nuclear ribonucleoprotein polypeptides B and B1)
- MDK (midkine)
- RPS27 (ribosomal protein S27)
- SELENOM (selenoprotein M)
- RABAC1 (Rab acceptor 1)
- KRT75 (keratin 75)
- TNNI3 (troponin I3, cardiac type)
- COX7A2 (cytochrome c oxidase subunit 7A2)
- MRPS11 (mitochondrial ribosomal protein S11)
- MVP (major vault protein)
- SFTPA2 (surfactant protein A2)
- UBXN1 (UBX domain protein 1)
- CRYAB (crystallin alpha B)
- RPL36 (ribosomal protein L36)
- UBA52 (ubiquitin A-52 residue ribosomal protein fusion product 1)
- CLTA (clathrin light chain A)
- RPS11 (ribosomal protein S11)
- CCDC167 (coiled-coil domain containing 167)
- SERPINB6 (serpin family B member 6)
- PMF1-BGLAP (PMF1-BGLAP readthrough)
- NDUFB10 (NADH:ubiquinone oxidoreductase subunit B10)
- RPS19 (ribosomal protein S19)
- TOM1 (target of myb1 membrane trafficking protein)
- AP2S1 (adaptor related protein complex 2 subunit sigma 1)
- CLU (clusterin)
- FIS1 (fission, mitochondrial 1)
- UQCR11 (ubiquinol-cytochrome c reductase, complex III subunit XI)
- FOXP1 (forkhead box P1)
- DDTL (D-dopachrome tautomerase like)
- SPSB3 (splA/ryanodine receptor domain and SOCS box containing 3)
- EFNA1 (ephrin A1)

Link: https://pubchem.ncbi.nlm.nih.gov/compound/5281607
